# CPC008 PC3 24H-vorinostat-10.0

Organism: Homo sapiens
Source: Enrichr library LINCS L1000 Chem Pert
Set type: genes differentially expressed after treatment with a drug or compound
Resource: https://clue.io/

Up-regulated or higher (180):
A4GALT ABI2 ABI3BP ACRV1 ADH5 ADIPOR1 AHCYL2 AKAP17A AKR1C2 AKR1C3 ALDH7A1 AMDHD2 ANGEL2 ANKMY1 ANKRA2 AOX1 AP1S1 AP1S2 APBB2 APIP APMAP APOE ARHGAP28 ARHGEF18 ARID1A
ARSD ASB4 ATP2B1 ATP5MJ ATP6AP2 ATP6V0A2 ATXN2L AVEN BAP1 BBIP1 BCL7B BCL7C BHMT2 C11orf71 C1QA C1QB C2CD2L C2CD3 C9ORF38 CA12 CA4 CACNA1D CACNG4 CACNG5 CALU
CAPG CAPN10 CAPRIN1 CBX3 CCDC144A CCDC59 CCKBR CCND1 CCND2 CD58 CDC14B CDK12 CDK13 CEP72 CHERP CHMP4A CLCN7 CLDN18 CLEC4A CLOCK COL1A1 COL6A3 COPS7B COPS8 COPZ2
CORO1A CORO1B CREG1 CRISP1 CSF2RA CST8 CXCL5 DCAF11 DCTD DDX31 DKK3 DNASE1L3 DNMT3L DPT DSG2 DST DYRK2 EDA EDEM3 EI24 EIF4EBP2 ELK1 EMG1 ENDOU ENPP1
EPB41L1 EVL FAM174C FAM53C FAS FBXL12 FCER1G FEZ2 FN1 FOSL2 FOXN3 FSHB GHR GNAQ GOLGA1 GRK6 GSC2 GTF2E2 GUCY1B1 GUCY1B2 GULP1 GYPA HDAC6 HIGD1B HLA-DRA
HSPH1 KLHL35 LAMA3 LAP3 LHFPL6 MAP2K2 MEIS3P1 MELK MINDY1 MPIG6B MRPS12 MTERF3 MTMR7 NAXD NBR1 NCR3 NEU2 NFE2L2 NFKB2 NOL3 NOP14-AS1 NOTCH1 NOX4 NPAS2 NSUN6
OAT ODR4 OGFOD3 PAGR1 PDE3B PNP PPP2R5D PPP6R1 PRCP PRDX6 PROS1 PTK2B RANBP9 REX1BD SLC2A6 SLC5A6 SMC1A TAF1A TCP11L1 TLR5 TMEM230 TMEM97 UBOX5 UGGT1 XK
ZNF586 ZNF813 ZNF814 ZNF816 ZWINT

Down-regulated or lower (113):
- UTP25 (UTP25 small subunit processome component)
- TOP2A (DNA topoisomerase II alpha)
- ADGRE3 (adhesion G protein-coupled receptor E3)
- STAT5B (signal transducer and activator of transcription 5B)
- MRM2 (mitochondrial rRNA methyltransferase 2)
- TRAPPC6A (trafficking protein particle complex subunit 6A)
- ATP2A3 (ATPase sarcoplasmic/endoplasmic reticulum Ca2+ transporting 3)
- CD6 (CD6 molecule)
- ATRX (ATRX chromatin remodeler)
- SH3BP5 (SH3 domain binding protein 5)
- ZC2HC1C (zinc finger C2HC-type containing 1C)
- CACNA1G (calcium voltage-gated channel subunit alpha1 G)
- CDKN1C (cyclin dependent kinase inhibitor 1C)
- CASP10 (caspase 10)
- AASDHPPT (aminoadipate-semialdehyde dehydrogenase-phosphopantetheinyl transferase)
- GPR161 (G protein-coupled receptor 161)
- ALMS1 (ALMS1 centrosome and basal body associated protein)
- ZNF84 (zinc finger protein 84)
- DAXX (death domain associated protein)
- GABRP (gamma-aminobutyric acid type A receptor subunit pi)
- DMAC2L (distal membrane arm assembly component 2 like)
- NUP133 (nucleoporin 133)
- GMIP (GEM interacting protein)
- FERMT2 (FERM domain containing kindlin 2)
- CNOT7 (CCR4-NOT transcription complex subunit 7)
- KNL1 (kinetochore scaffold 1)
- COL10A1 (collagen type X alpha 1 chain)
- CD209 (CD209 molecule)
- POLR1HASP (POLR1H antisense, pseudogene)
- MYL9 (myosin light chain 9)
- ACTR5 (actin related protein 5)
- FBXO11 (F-box protein 11)
- RUVBL1 (RuvB like AAA ATPase 1)
- ATP6V0B (ATPase H+ transporting V0 subunit b)
- ASGR1 (asialoglycoprotein receptor 1)
- BTBD7 (BTB domain containing 7)
- GABRR2 (gamma-aminobutyric acid type A receptor subunit rho2)
- MYBL2 (MYB proto-oncogene like 2)
- RFX5 (regulatory factor X5)
- C1orf56 (chromosome 1 open reading frame 56)
- H2BC8 (H2B clustered histone 8)
- ASMT (acetylserotonin O-methyltransferase)
- B3GALT1 (beta-1,3-galactosyltransferase 1)
- CRB1 (crumbs cell polarity complex component 1)
- CYP1A1 (cytochrome P450 family 1 subfamily A member 1)
- DDX3X (DEAD-box helicase 3 X-linked)
- BLCAP (BLCAP apoptosis inducing factor)
- HLA-DMA (major histocompatibility complex, class II, DM alpha)
- HAX1 (HCLS1 associated protein X-1)
- AGER (advanced glycosylation end-product specific receptor)
- DDOST (dolichyl-diphosphooligosaccharide--protein glycosyltransferase non-catalytic subunit)
- CENPE (centromere protein E)
- EPHA4 (EPH receptor A4)
- CROCCP3 (CROCC pseudogene 3)
- ALDH3B1 (aldehyde dehydrogenase 3 family member B1)
- FEV (FEV transcription factor, ETS family member)
- ELF4 (E74 like ETS transcription factor 4)
- NIPSNAP1 (nipsnap homolog 1)
- MVB12B (multivesicular body subunit 12B)
- AP2S1 (adaptor related protein complex 2 subunit sigma 1)
- ALX3 (ALX homeobox 3)
- DUSP4 (dual specificity phosphatase 4)
- C9 (complement C9)
- MEF2C (myocyte enhancer factor 2C)
- COIL (coilin)
- KNG1 (kininogen 1)
- FBLN2 (fibulin 2)
- BHLHE40 (basic helix-loop-helix family member e40)
- OXCT1 (3-oxoacid CoA-transferase 1)
- AIMP2 (aminoacyl tRNA synthetase complex interacting multifunctional protein 2)
- COMMD4 (COMM domain containing 4)
- CTAG2 (cancer/testis antigen 2)
- EED (embryonic ectoderm development)
- MROH9 (maestro heat like repeat family member 9)
- LINC01565 (long independently transcribed non-coding RNA 1565)
- DENR (density regulated re-initiation and release factor)
- EPHB1 (EPH receptor B1)
- GAPDH (glyceraldehyde-3-phosphate dehydrogenase)
- CROCC (ciliary rootlet coiled-coil, rootletin)
- CDV3 (CDV3 homolog)
- SMAD3 (SMAD family member 3)
- ZNF839 (zinc finger protein 839)
- ADCY1 (adenylate cyclase 1)
- HOXC4 (homeobox C4)
- DICER1 (dicer 1, ribonuclease III)
- CASK (calcium/calmodulin dependent serine protein kinase)
- ZRSR2 (zinc finger CCCH-type, RNA binding motif and serine/arginine rich 2)
- DEGS1 (delta 4-desaturase, sphingolipid 1)
- ACTN4 (actinin alpha 4)
- H3C8 (H3 clustered histone 8)
- GPRASP3 (G protein-coupled receptor associated sorting protein family member 3)
- RPA3 (replication protein A3)
- ATP6V1D (ATPase H+ transporting V1 subunit D)
- DNASE2 (deoxyribonuclease 2, lysosomal)
- ACSBG1 (acyl-CoA synthetase bubblegum family member 1)
- AKT3 (AKT serine/threonine kinase 3)
- ADD3 (adducin 3)
- NTRK2 (neurotrophic receptor tyrosine kinase 2)
- COA1 (cytochrome c oxidase assembly factor 1)
- ARL3 (ARF like GTPase 3)
- EVI2B (ecotropic viral integration site 2B)
- PCM1 (pericentriolar material 1)
- VPS72 (vacuolar protein sorting 72 homolog)
- GRM4 (glutamate metabotropic receptor 4)
- UBE2L6 (ubiquitin conjugating enzyme E2 L6)
- CD52 (CD52 molecule)
- DCK (deoxycytidine kinase)
- ALG12 (ALG12 alpha-1,6-mannosyltransferase)
- CAMK2G (calcium/calmodulin dependent protein kinase II gamma)
- FZD1 (frizzled class receptor 1)
- ZNRF4 (zinc and ring finger 4)
- HBB (hemoglobin subunit beta)
- NUDT21 (nudix hydrolase 21)
